Silenced gene: CAVIN1
Species: Homo sapiens
Database: CM4AI KOLF21J CRISPRi Gene Perturbation Atlas, Harmonizome

Up-regulated genes (250):
SLFN11, TMPRSS4, IL1R1, OSGIN1, NPHS2, SLC6A20, MOBP, NOTO, EREG, MICOS13, GPRASP3, ACOT11, PIK3R6, DUSP8, CACNB4, CD1D, CH25H, AHSG, KCNK3, C1orf146, KHDRBS1, MUC1, MYOC, C14orf180, NT5C1A,
PSG3, CGA, DAO, C7, AMER2, RPL3L, PDCD1, BDH2, FGF21, PAGE2B, PHKA1, ZDHHC11B, RNF17, TRAPPC8, SLC36A2, GBP7, IL22RA1, TIPE2, NAPSA, GLUD2, PCDHA1, PRR22, TMEM91, NRROS, EID2B,
TSPAN32, ANKRD33, LIX1, TH, DRC5, MAPKAPK5, ERICH6B, KIF25, TBXT, TBC1D28, CABYR, GSTA5, P2RY13, CIDEC, ATP13A5, SRMS, NEFL, PSMA8, ZNF503, NANOS3, FATE1, CXCR4, ZIC4, ZACN, MSGN1,
PDE6C, CLRN2, CYSLTR1, CNOT3, F2, ADH1B, OR10R2, ZNF614, S100A1, MBNL1, KCNK17, CEACAM20, OLAH, ARFGEF2, MALSU1, GSC, CDC25A, ALPG, LOC124900192, LAPTM5, FER, RRM2B, PKP1, QRFP, SPANXC,
PAX3, PODN, SERPINI2, C11orf87, NXF3, P2RY6, PTH, MAB21L3, TEKT5, TNFRSF6B, ZRSR2, KCNK9, TNFSF18, FAM9B, TXLNB, ITPKA, HTR1B, NOG, KLRF2, CYP8B1, DVL1, USP22, IL5RA, SF3B1, GUCY1A1,
TRIM77, CRB1, SIGLEC11, CD300LF, LMOD2, CD4, TMEM275, SLC25A25, CEBPZOS, DCK, GAB2, ANGPTL6, DMBX1, RAET1G, C8orf90, SLC25A46, PPP3CB, COL6A5, GPD1, SLC18A2, ROBO4, TAS2R3, CCDC136, MAN2B1, ZNF98,
MUSTN1, MASP2, SPEGNB, DRICH1, GDF9, SLC6A18, TCHH, FETUB, COX4I2, CATIP, SIX6, C4orf17, SLC37A2, TEX101, POLR3F, SPEF1, LAMP3, PNN, KRT80, C1QTNF9B, MAGEB6, DUSP16, ZNF383, FAM240A, SLC41A2,
GCOM1, TMEM215, SMIM17, GALNT5, HBA1, LMX1A, RNF227, OR2AG1, AKAP7, HBM, GDF6, PCDHGA9, UPB1, GMFG, TRPV5, RBM20, CASQ1, TNIP3, BCO1, KIRREL3, PGLYRP1, CD52, KCNMB1, GOLGA6L7, MUC5B,
ARGFX, KCNF1, RORC, RUSC1, RDM1, ZBTB41, RCVRN, FNDC8, THSD1, C1orf141, CRTAM, SOWAHA, IBSP, WNT16, CCL5, PTGS2, PDYN, KCNK4, SLC26A4, ACP4, PLRG1, HK3, NUTM2B, SKOR2, MPHOSPH6,
LRRC71, CATSPERZ, UQCC2, ABHD10, CIB3, PPP1R3A, GLRA3, FAM178B, KCNN4, ATOH8, NR0B1, USP37, SLCO2B1, CCND3, LRRC72, ZC3H11D, FOXI2, ADAM20, OR8A1, OR56B2, GEN1, SNX16, SLC26A8, GALR3, RAD51AP2
